Set: Rimonabant (Hydrochloride)_NCI-H1792
Species: Homo sapiens
Database: Harmonizome dataset Tahoe Therapeutics Tahoe 100M Perturbation Atlas
Description: Rimonabant (Hydrochloride) perturbation in NCI-H1792 cell line (Tahoe Therapeutics)
Set type: drug perturbation
Association: gene-drug perturbation associations by differential expression of gene following drug perturbation
Measurement: gene expression by RNA-seq

Increased expression (100):
ITPR1 FAM13A AKAP12 FN1 VEGFA HSPA5 KDM3A CDH13 BHLHE40 PTMA ERO1A UBA6 PCBP2 ESYT2 UBR5 PLOD2 SDK1 USP3 GPRC5A PIAS2 MTSS1 MEF2A WAC NGLY1 GRB10
RBPJ ATP13A3 ITGA2 KTN1 HNRNPU PDK3 HSP90AB1 GBE1 RNF145 HELZ TNIP1 SLC5A3 IGF2BP2 FMNL2 RIOK3 APBB2 RICTOR TMSB4X P4HA1 PTK2 PARP8 NAP1L1 DLG1 KCNMA1 ENO1
OTUD7B BNIP3L AP3S1 SERPINE1 CALR CCNY NAMPT KMT2C CAMK1D INSIG2 MLLT10 ITGB3 CHD1L PSD3 OGA LRRFIP2 EEF1A1 RPL3 MACF1 NPM1 ANKRD11 DTNA RAB8B COL7A1 PICALM
PGK1 RAI1 TRIO ZFAND3 MYH9 NPEPPS JARID2 ABCA1 EEF2 KCMF1 PRELID2 CTNNBL1 BCAT1 MARK3 LRRC8C OXR1 TFPI2 AMPD3 MARCHF6 TIMP1 PDIA6 PPP2R2A PAG1 KANSL1 SLMAP

Decreased expression (100):
CD44 GAPDH CD55 SIPA1L1 FNDC3B OSMR NCOA7 MYC PITPNC1 LOX ABL2 TFPI GLCCI1 TNNC1 KYNU EGR1 NTN4 RBMS3 EGFR RAD51B SEC31A PALM2AKAP2 NPC1 NHS RBM39
VMP1 ANKRD28 ARIH1 BPTF VCL CXCL8 IL1R1 ZSWIM6 AKAP9 ZBTB20 KSR1 GFPT2 EFNA5 BLZF1 CSGALNACT1 EXT1 PHLDA1 ANKRD17 SYAP1 IMMP2L PDE4D ZC3H12C MON2 SEMA3A GPATCH2L
RNF24 HEG1 EHBP1 HM13 ZBTB38 GLIPR1 BRIP1 ERN1 SPRED2 FRMD4A ARF4 TGM2 CALU MORF4L2 YME1L1 TMEM263 RAP1B DOCK4 HNRNPC NABP1 HERC4 KLF6 MT2A TMTC2 KIAA1328
NR3C1 LMAN1 RAB5A MAN2A1 SEC24D ARHGAP5 IGFBP3 HDLBP PTGS2 RAB1A MEIS1 PRKCSH SCFD1 SRGAP1 TBC1D8 GOLGA4 AADAC COPB1 MYO1E GRIK5 RAB7A CYP1B1 GOLGA3 GOLGB1 PPP1R10
